# CPC006 SNGM 6H-BRD-K37865504-10.0

Organism: Homo sapiens
Source: Enrichr library LINCS L1000 Chem Pert
Set type: genes differentially expressed after treatment with a drug or compound
Resource: https://clue.io/

Up-regulated or higher (86):
- DICER1 (dicer 1, ribonuclease III)
- HSPH1 (heat shock protein family H (Hsp110) member 1)
- POLG2 (DNA polymerase gamma 2, accessory subunit)
- BCL2L10 (BCL2 like 10)
- ERG (ETS transcription factor ERG)
- ATP6V0A1 (ATPase H+ transporting V0 subunit a1)
- CREM (cAMP responsive element modulator)
- CYP51A1 (cytochrome P450 family 51 subfamily A member 1)
- MTMR7 (myotubularin related protein 7)
- AAGAB (alpha and gamma adaptin binding protein)
- HOMER2 (homer scaffold protein 2)
- AK2 (adenylate kinase 2)
- ATP2B1 (ATPase plasma membrane Ca2+ transporting 1)
- ITGA7 (integrin subunit alpha 7)
- HFE (homeostatic iron regulator)
- CTBS (chitobiase)
- FLT1 (fms related receptor tyrosine kinase 1)
- KIF5C (kinesin family member 5C)
- ATG4B (autophagy related 4B cysteine peptidase)
- PTK2B (protein tyrosine kinase 2 beta)
- ATAD2 (ATPase family AAA domain containing 2)
- ITGB3 (integrin subunit beta 3)
- GNA11 (G protein subunit alpha 11)
- ATOSB (atos homolog B)
- SMARCD2 (SWI/SNF related BAF chromatin remodeling complex subunit D2)
- NR2F6 (nuclear receptor subfamily 2 group F member 6)
- DVL1 (dishevelled segment polarity protein 1)
- SPDL1 (spindle apparatus coiled-coil protein 1)
- IGFBP1 (insulin like growth factor binding protein 1)
- TCERG1 (transcription elongation regulator 1)
- DCAF11 (DDB1 and CUL4 associated factor 11)
- GAA (alpha glucosidase)
- SGCB (sarcoglycan beta)
- NPBWR2 (neuropeptides B and W receptor 2)
- EDNRB (endothelin receptor type B)
- OAT (ornithine aminotransferase)
- LDB1 (LIM domain binding 1)
- RARB (retinoic acid receptor beta)
- BCL6 (BCL6 transcription repressor)
- AP1M2 (adaptor related protein complex 1 subunit mu 2)
- ATP13A1 (ATPase 13A1)
- PPAN (peter pan homolog)
- ALG8 (ALG8 alpha-1,3-glucosyltransferase)
- MAP2K2 (mitogen-activated protein kinase kinase 2)
- PHGDH (phosphoglycerate dehydrogenase)
- IL27RA (interleukin 27 receptor subunit alpha)
- ERBIN (erbb2 interacting protein)
- UBE3B (ubiquitin protein ligase E3B)
- NCR3 (natural cytotoxicity triggering receptor 3)
- CENPC (centromere protein C)
- KIF14 (kinesin family member 14)
- EML3 (EMAP like 3)
- LEPR (leptin receptor)
- CTRB2 (chymotrypsinogen B2)
- KNL1 (kinetochore scaffold 1)
- ATG9A (autophagy related 9A)
- APEH (acylaminoacyl-peptide hydrolase)
- PMPCA (peptidase, mitochondrial processing subunit alpha)
- STIMATE (STIM activating enhancer)
- P2RY2 (purinergic receptor P2Y2)
- VAV3 (vav guanine nucleotide exchange factor 3)
- ATP2C1 (ATPase secretory pathway Ca2+ transporting 1)
- AKAP13 (A-kinase anchoring protein 13)
- ST3GAL6 (ST3 beta-galactoside alpha-2,3-sialyltransferase 6)
- DLEC1 (DLEC1 cilia and flagella associated protein)
- ZNF586 (zinc finger protein 586)
- ADAM28 (ADAM metallopeptidase domain 28)
- HSP90B1 (heat shock protein 90 beta family member 1)
- HLF (HLF transcription factor, PAR bZIP family member)
- HLTF (helicase like transcription factor)
- PMP22 (peripheral myelin protein 22)
- SYNGR3 (synaptogyrin 3)
- BCL2L1 (BCL2 like 1)
- ARHGAP28 (Rho GTPase activating protein 28)
- DCAF6 (DDB1 and CUL4 associated factor 6)
- LOC644450
- GOLGA1 (golgin A1)
- BMAL1 (basic helix-loop-helix ARNT like 1)
- UBR7 (ubiquitin protein ligase E3 component n-recognin 7)
- CA14 (carbonic anhydrase 14)
- HSPG2 (heparan sulfate proteoglycan 2)
- HEBP1 (heme binding protein 1)
- PNLIPRP2 (pancreatic lipase related protein 2 (gene/pseudogene))
- SHTN1 (shootin 1)
- KRT4 (keratin 4)
- TBXA2R (thromboxane A2 receptor)

Down-regulated or lower (129):
ASS1 ABCD3 SLC38A6 CD47 COPB2 ADGRB3 ADAMTS7 EPB41L2 ACO2 ARHGDIB CD8B RFX1 SRC BET1 RPL31 EPHB1 GABRA4 MYO1F BCAT2 CD68 C2CD2 CPEB3 SPN COA1 ATP2B2
SNX13 SNTB2 PLSCR4 ANXA11 TNPO2 SPICE1 SSTR3 IFNA2 ARL4A KCNMA1 KERA RFPL2 SLC3A2 DUSP7 PSME2 STMN1 IREB2 CD4 TAFAZZIN NUS1P3 RECK CRYGC DYRK1B SIKE1 STAT5B
ALDOA TP53BP1 STK39 SPINK2 ANK2 IQGAP1 ATP2C1 ARL3 CD163 EIF4G1 SQLE MAPKAPK2 MPP3 CPNE6 GLRX PACSIN2 ALDH18A1 LINC01565 ELK4 KDSR SOD2 HNRNPD LHCGR PLSCR2 CNIH1
WSB1 PLXNA1 GFPT1 ADRB3 HNRNPH2 PLXDC1 CLUL1 LDAH HDAC6 DAXX SRGN SLC22A1 CNOT4 ALDH9A1 SNAPC3 RPL18 CD3E CHIC2 NRIP3 LSR OXCT1 RNASEH2A XBP1 SPAG7 SMYD3
DOHH SPPL2B PPP2R5B BBS4 MYL9 PTMA FZD2 PPIA CA4 CD209 SLC38A7 CENPN AXIN1 ARIH2 PDE4DIP TMEM97 FMO2 DSP LETM1 RGS5 CLEC1B CALU SLC29A1 CDC16 CDK5R1
DDX17 MBOAT7 EDA2R ERC2
